BRD-K95810752
Homo sapiens, Harmonizome dataset LINCS L1000 CMAP Chemical Perturbation Consensus Signatures

Set type: small molecule perturbation
Association: gene-small molecule associations by differential expression of gene following small molecule perturbation
Measurement: gene expression by L1000 assay

Increased expression (223):
MRPL12, CIRBP, RAB31, CBX8, PXMP2, ARF5, NME1, PPP4C, TWF2, LZTFL1, GPS1, BIRC5, ZNHIT1, ARPC1B, RALY, MAGEB2, TUBA1A, ERCC1, ARL6IP4, H1-10, ABCB8, G0S2, BICDL1, CENPX, YIPF2,
DCXR, ST3GAL4, FZR1, TMCO1, TPD52L2, FAM76A, TMEM106C, UGCG, HSPBP1, SNRPN, FPGS, AUP1, SPHK1, SERPINA3, ASPSCR1, SIVA1, LINC00652, SNX17, MXD3, PPP2R1A, CERS6, FAABTP, SPI1, CXCL3, RAC3,
KRT33A, PRMT1, S100A13, GLB1, NRBP1, ABHD17A, PTPRH, ADRA2B, BCL7C, TRMU, NDUFB11, NDUFB7, GFER, UBE2M, ISOC2, LMAN2, UBE2S, DUSP21, IFNAR1, LYL1, NDUFA9, OGFOD3, ATP4A, ELP5, NELFB,
PCYT2, LAMC3, MAX, ETFB, BAALC, PLA2G4C, BET1L, KIF25, SIRT6, RHBG, HEMK1, GLB1L, AAMP, SUB1, TUBB4A, SURF1, PMVK, GNAI2, FAR2, EMC9, BSG, HFE, NDUFC1, FSHB, MT3,
ARPC4, GPX4, SAP30BP, BUD31, GAGE1, POLD1, RHOB, OGDH, SLC25A10, YBX2, H2AC18, KLHDC3, NCAPH2, CCL21, GUK1, AGBL5, CARHSP1, ABHD10, ACOT8, CT55, RNF7, CGREF1, HGS, DNAJC4, SMARCD2,
CSRP2, ZNF821, COPE, ATP6V0B, CNTFR, TSPAN5, CLU, REX1BD, SDHAF1, COX7A1, CADM3, SOSTDC1, WDR25, MASP1, BBS10, CDC42, EYA4, ICOS, GABRA1, CLDN5, PSMD8, TIPRL, RWDD2B, P4HA1, LAGE3,
CCDC68, NDRG2, U2AF1, PPP1R37, ANG, PRDM8, GRB2, NFKBIB, APMAP, PRDM12, EN2, RUSF1, GPC3, USF2, STMN1, NEURL1, TEX13B, SDF4, SLC17A5, NFKBIA, CST6, PPFIBP1, DSN1, TMEM106B, PDCD6,
IRF7, PSMA6, UBXN6, LAPTM4A, GET3, EFNA3, ZFP30, TMT1A, TRIM31, BCKDHA, KLF9, ZP2, RARRES1, PARL, H2AC13, PRKAG1, DLST, MZT2A, SLC25A11, APOE, POLR2I, CAMK1, SPTB, PEG10, SLC25A30,
IMPA1, KDELR1, LGALS4, HS1BP3, CHIC2, PLEKHO1, ULBP1, CDK5, PHEX, COLGALT1, TSPAN15, PROX1, ZNF226, ETNK1, RHOC, EXOSC9, BMERB1, NOSIP, PPP2R3C, P3H4, EFNA2, SIRT2, KCNK10

Decreased expression (285):
IQGAP1 USP25 SRPK1 USP6NL RRP1B AQR RPS23 RNF111 SSH1 AUTS2 AARS1 DDX42 ARID3A DUSP7 ECPAS ZFC3H1 MYH10 CDC42BPA UPF2 ASXL2 ANKS1A XPOT MTM1 RTF1 RAPGEF2
DOCK2 SRPRA ZNF106 AVEN LRP8 PAIP2B PITRM1 RHBDF1 PALMD RPL21 ATXN7 RAP2B FAM193A CNOT1 SCRN1 MTOR ATP2A2 RREB1 PIK3CD SH3BP4 R3HDM1 RPL41 ADNP ZC3HAV1 TADA2A
SNTB2 WDR59 ADAR FSCN1 SMARCC2 ARFGEF1 NCAPD3 ZNF609 MIEF1 SNX27 GLS2 FOLH1B POLR3E PPT2 REC8 TCERG1 FAM168A FNBP1 TRIP12 EIF4ENIF1 DNAJC16 CDH1 OR7A10 GYG2 CDK13
ZFYVE26 RPAP1 TRAPPC10 SEC63 UPF3B EHBP1 MAN2A2 SLC16A5 RIPOR2 DHX57 MDN1 CRTC3 PROSER1 DYRK2 ACAD8 FHOD3 KLKB1 FNBP4 CYP26A1 PDXDC1 MS4A2 PHKB FOXJ2 AGTPBP1 RARS1
COL5A2 ABCC10 PEX1 TJP1 ZSCAN32 TTC17 RBM6 LONP2 TRIM22 TCF7L2 EFNA1 ZBED4 IMPG1 ZC3H13 TRIM44 NLRP1 FOXO1 CREBBP STAT1 NEO1 FASLG HSP90AB1 ROR1 DDX17 USP3
PIK3R4 APC ANKRD17 AGO2 RXRA WNK1 UNC119B RSF1 PCNX1 ACLY PUM3 TRAM2 TAP1 SPG11 CTRL ZBTB39 OPRK1 RNF8 PARP4 IL13RA1 PDZD8 TNPO2 KIF13B EIF4G3 BTG2
IQCB1 LMO7 RPS10 RRAGA WWC3 UPF3A PPP2R2A NCOA6 SECISBP2 KCNB1 MAP2K4 TRIM32 LRPAP1 BRD7 RPL27A PALB2 EHD3 XPO7 AFF1 HSPA12A STK38L PDIA5 QRICH1 COBLL1 VPS54
ARHGEF12 MYOF CTPS1 MAPK14 LARGE1 RPS6KC1 RUFY1 SLC35D1 TIMELESS MDC1 EPHA2 PKP4 PPM1B NSMAF TFDP1 KANK1 CAMSAP1 ATF7IP2 KCNAB2 RPS18 SKAP1 VCAN SETD1B SUPT20H DTX4
PITPNA CRHBP XPC C2orf68 DPAGT1 GSPT2 NOTCH2 GLRA3 JPT2 NFX1 SAP30L-AS1 SOS1 PRC1 ZNF638 TAP2 ZNF236 AP3D1 CDC16 ATXN8OS PRDM4 SEC14L1 CDK2 ZC3H4 SLC35E2B RPS24
CST4 TULP4 HSD17B4 MTMR3 BPTF NIN EPRS1 EIF4B CPA3 LRRC8D CSNK2A1 GABRA5 GAL3ST4 MAMLD1 DDX5 CUL4A TUG1 LARS2 PURA RPA4 OR12D2 MAP2K1 CLDN10 LTA4H MYCBP2
STX17 TMEM258 IK SEC31A SYNJ2 ALDH18A1 MERTK BICD2 ST6GAL1 UBE2Q1 DNAJC13 KIF2A RSU1 C22orf46P EDRF1 TUBGCP4 PLAGL2 CAPN2 SETD5 PIP4K2A SMG8 KMT5B MAB21L4 DDX46 PCBP1
MYO1D PLAA ELP1 MAP9 RASSF2 TJP2 ELK4 SF3A1 SMARCA2 RNF44
